Sodium-Propionate
Homo sapiens, Enrichr library LINCS L1000 Chem Pert Consensus Sigs

Set type: genes differentially expressed after treatment with a drug or compound
Resource: https://maayanlab.cloud/sigcom-lincs/#/Download

Up-regulated or higher (247):
A2M, IFI44L, FOLR1, TYMS, RRM2, HSPA8, PNMA8A, TNC, FN1, CLEC4A, PTN, COCH, CCL5, CCN3, LGALS3, KLHDC10, IFITM1, WFDC2, PPP3CA, TNFSF4, CPB1, MLLT3, COL4A3, SIK1, CXCL10,
CTBS, CXCL2, IFT57, CSAD, TSPAN4, NCF2, CXCL1, PRAME, KAZN, CNOT4, PDGFC, STAT1, COL9A2, ALOX5, EOGT, IARS2, ZNF331, FKBP4, GALNT1, EPHB2, KLHL21, KRT17, SATB2, GOLM1, HERC2,
NETO2, CHN1, WDR7, SIRT3, DTL, FRZB, AQP3, RCBTB2, S100A6, SPHK1, IFI44, ARNT2, JCHAIN, CTSW, CXCL3, BEX4, NID2, HK2, FOXD1, CCNB2, KDM5D, ADAT1, CXCL13, PLAGL1, ISYNA1,
CDK8, PLCB1, SMAD1, MID1, TARBP1, LEPR, RARRES1, VCAM1, PACSIN2, APOBEC3G, C1QB, CRABP1, TRAPPC3, INAVA, HSPA2, ARHGEF3, INHBA, RAI14, NUPR1, MAST4, USP9Y, RNF144A, MCTP2, RAB40B, PDE4A,
C1QA, SLC16A5, SERTAD2, NUSAP1, PLXND1, DENND1B, ZNF267, LY6E, COL2A1, CLEC7A, SNAI2, GTPBP8, HOXA10, TARP, VEGFA, NOTCH1, DAPK1, NTRK2, SOD2, ADGRE5, AKAP12, CADPS2, PIEZO1, CD8A, GRB7,
TIMP1, SKP2, DNAJA3, GIMAP6, CYP1B1, AVPI1, CSTA, PLCL1, PON2, JAG1, LY75, BMP2, MICALL2, RNF19B, KIFAP3, IL17RB, GNE, IL1R1, FCGR2B, CSGALNACT1, CDC42EP3, CREB3L2, SLC39A8, GNPTAB, HSPA6,
XYLT1, CAMK2N1, MCOLN1, TFPI2, TIMM9, PARM1, PLBD1, CASP3, GPNMB, PGAM1, IFITM3, CHPT1, PCNA, DSE, LTF, EGFL6, PYGB, SRGN, TASP1, HGSNAT, SOS2, STK26, HEY1, ELMO1, SLC26A2,
C5AR1, C2CD2, STAT4, SLBP, FXYD3, ID3, PIK3CA, CHRDL1, OPN3, ADGRE2, MAF, PTPN22, PHLDA2, PLA2G4A, FCGR2A, TCIRG1, EREG, EIF1AY, DMXL2, APOBEC3B, ADARB1, TCEAL9, MSMB, DDX3Y, TOX,
NKX3-1, TRAF5, CDC20, HMGB2, HSD11B2, HS3ST2, RNASE6, SAV1, BSG, SLC6A8, CTNND1, LPAR6, CENPU, KRT14, KHNYN, TIMP3, HBD, S100P, MAGEA3, LCP2, FAM13A, NEFM, ANPEP, RPS4Y1, BPGM,
MMP9, HIC2, ID1, LAMA3, ROBO1, DOCK4, CCNG2, CHST2, FXYD2, HLA-DQA1, POLR2I, WWOX, ACP5, SLC14A1, LEF1, PRKACB, YWHAH, PGGHG, PAK1, CCNE1, SDC2, AUH

Down-regulated or lower (245):
AADAC, ABLIM1, ACKR1, ACP6, ACSL5, ADGRG6, ADH1C, AGPAT2, AGR2, AGT, AHNAK2, AK4, AKR1B10, ALB, ALCAM, ALDOA, ALDOB, ANXA10, AP1S2, APC2, APOA1, APOB, APOC2, APOC3, ARG1,
ARHGAP29, ASPN, ATP6V1D, BCAT1, BEX1, C4BPA, C4BPB, C6, CALML3, CD36, CDHR5, CHRNA3, CIDEC, CILP, CIT, CLDN18, CLEC2B, CLTB, COL5A1, COQ8A, COX7B, CRISPLD2, CTNND2, CTSE, CXADR,
CXCL14, CXCL8, CYP2C18, CYP3A4, CYP3A5, DEFB4A, DIO2, DIP2C, DKK1, DPT, DSG1, DUOX2, E2F2, ECI2, ECM1, EDNRB, EPCAM, ERP29, ESR1, ETNPPL, F2R, F2RL1, FABP1, FABP4, FABP7,
FASN, FBP1, FLG, FNBP1L, FOXA2, GAL, GASK1B, GATA6, GBA3, GJB1, GPER1, GPR88, GREB1, GSN, GSTA1, GSTA4, GSTZ1, HACD3, HAL, HAMP, HLA-B, HP, HPGD, IER2, IGFBP4,
IKBKE, IRS1, ISOC1, ITGB1BP1, IVL, JADE2, KIF1C, KLK10, KLK11, KLK12, KLK13, KRT1, KRT10, KRT2, KRT20, KRT8, LASP1, LGALS4, LILRA4, LOXL2, LPL, LRIG1, LSM5, LYPD1, MAGEH1,
MBP, MCUB, ME1, ME2, MFAP4, MFGE8, MITF, MLPH, MMP11, MMP3, MMRN1, MSN, MTCH1, MTTP, MYH14, MYLK, NAT1, NKX2-1, NKX2-2, NNMT, NPR3, NR2F6, NSG1, NSMF, OLFML3,
PBX1, PCSK1N, PDCD4, PDGFRA, PFKL, PGC, PIPOX, PLAAT3, PLAC8, PLAT, PLIN1, PLOD2, PLP1, PLPP2, PMEL, PODXL, PRODH, PSMB8, PSMC3, PTPRZ1, PTS, PTX3, PUDP, PUF60, RAB1B,
RAMP1, RBM34, RCAN1, REEP1, REG3A, RGS4, RIMBP2, RNASE2, RNF167, S100A10, S100A7, SCD, SCG2, SCGB2A2, SEC61G, SERPINB6, SFPQ, SLC1A1, SLC7A5, SLIRP, SLURP1, SMC1A, SNX11, SORBS1, SORD,
SPINK1, SPINK4, SPRR3, SST, SYNGR2, TCAP, TCL1A, TCN1, TDO2, TF, TFF1, TFF2, TFF3, TGFBR2, THBS4, TIMM8B, TLR4, TM4SF4, TM7SF2, TMEM100, TMEM14A, TMEM14B, TMEM45A, TMOD1, TOB1,
TOR4A, TPD52, TRIM16, TRPA1, TTC39A, TTR, TUBB2A, TXNDC9, TXNIP, TYR, TYRP1, UGCG, UGT2B15, UPK1A, VBP1, VGF, VIL1, VNN1, ZBTB18, ZNF586
